# Ddx3X Degron Covering Variants GSE157063 4

Organism: Homo sapiens
Source: Enrichr library RNAseq Automatic GEO Signatures Human
Set type: genes differentially expressed between conditions of a GEO RNA-seq study

Up-regulated or higher (250):
ABL2, AEN, AFG3L1P, AGAP6, AIRIM, AJUBA, AKAP17A, AKAP8L, AMOTL2, ANKLE2, ANKRD13A, AP3D1, ARRDC3, ARRDC4, ATAD3A, ATAD3B, ATF3, AXL, B4GALT2, BIRC3, BOP1, BRD1, BRD2, BRIX1, BRPF1,
C3orf38, CCDC137, CCDC59, CCN1, CCNL1, CCNT2, CD55, CDC25A, CDC37L1, CDC42EP1, CDKN2AIP, CDV3, CEBPZ, CLCF1, CLK1, CLK4, CLUH, CPA4, CRCP, CRTC2, CRY1, CSRNP1, CTNNAL1, CXCL8, CYLD,
CYP1A1, DDAH1, DDX21, DDX3P1, DDX3Y, DDX60, DGKD, DHX30, DNAI4, DNAJC2, DNAJC25, DNTTIP2, DTX3L, DUS1L, DUSP14, DUSP5, DUSP8, DYNLT2, EAF1, EBNA1BP2, EGR1, EIF5, ENTR1, EPC1, EPHA2,
ETS1, F3, FAM53C, FBRS, FEM1A, FHL2, FOSL1, FUBP1, FXR2, GADD45A, GADD45B, GATAD2A, GEM, GORAB, HBEGF, HELZ2, HSPA14, IER2, IFI6, IFIH1, IFIT1, IFIT2, IFIT3, IFRD1, IL6R,
IQCB1, IRAK1, IRF2BP2, IRF7, IRS2, ISG15, JMJD6, JUN, KCMF1, KHDC4, KIFC3, KLF10, KLF4, KLF5, KPNA4, KRT80, LAMB3, LATS1, LTN1, LTV1, MAFF, MAFG, MAK16, MASTL, MBD1,
MBIP, MLH1, MXD1, MYBL1, MYC, NEDD4L, NELFA, NFKB1, NFKB2, NFKBIB, NIFK, NOCT, NOL6, NOP58, OAS1, OAS3, OASL, ODR4, PAK1IP1, PARD6B, PARP12, PCF11, PCGF6, PDLIM2, PEA15,
PIEZO1, PIP5K1A, PISD, PITHD1, PLA2G4C, PLAU, PLK2, PMAIP1, PNN, PNO1, PNPT1, POFUT2, PPIF, PPP1R14B, PPP1R15A, PRPF38B, PRPF39, PRPF4, PSMC3IP, PTBP2, PVR, RBM39, RELB, RHBDD2, RIGI,
RIOK1, RIOK3, RNF138, RP11-212D19.4, RP11-958N24.2, RRP12, RSRC2, SAMD4A, SBDS, SBDSP1, SCRIB, SDC4, SEC31A, SH2D5, SIK3, SLC12A4, SLC25A25, SLC35F2, SLC3A2, SLC7A5, SMAP1, SNAPC1, SNAPC4, SNHG32, SP100,
SPAG1, SPTY2D1, SRSF2, SRSF3, SRSF7, SRXN1, ST7L, STAT1, STC2, TCEA1P2, TDG, TENT5B, TERF2IP, TFE3, THUMPD2, TIMM44, TIPARP, TJAP1, TNFAIP1, TNFAIP3, TNFRSF12A, TOMM40, TRA2B, TRAF1, TRMT6,
UBA2, UBC, UGCG, UPP1, USP1, USP36, USP43, WASH7P, WDR43, WTAP, XPO6, YOD1, YRDC, YTHDC1, YY1AP1, ZBTB21, ZC3H15, ZFAND2A, ZMYM5, ZNF317, ZNF554, ZNF598, ZNF768, ZNF777, ZNF79

Down-regulated or lower (250):
ABLIM1, AC010970.2, ACO1, ADD3, AGO1, AHNAK, AHNAK2, AIF1L, AL133244.1, ALDOC, ANXA1, ANXA6, APEH, ARF3, ARHGAP18, ARHGEF3, ARL4D, ARL6IP1, ASPM, ATF7IP, ATP2B4, BBX, BCL6, BLVRA, BMP4,
BNIP3L, BRK1, BTBD3, C1GALT1C1, CALR, CAMK2D, CAPN1, CAT, CD9, CDC25B, CDC42BPA, CDKN1A, CDON, CELSR2, CEMIP2, CENPF, CHST6, CLDN4, CMTM7, COPG2, CPOX, CPS1, CRTAP, CRYZ, CTNND1,
CTSB, CYB5B, CYP24A1, DCAF11, DDIT4, DGKA, DHRS3, DLGAP5, DNAJC22, DPY19L1, DPYSL2, DUSP6, ECI2, EFR3A, EHBP1L1, EHF, EIF3CL, EIF4EBP2, ELF3, ELMO3, EPB41L1, ESRP1, ETV1, FADS1, FAM114A1,
FAM168A, FAT1, FBXO2, FDFT1, FDXR, FRK, FUCA1, GABARAP, GAPDH, GLG1, GM2A, GNS, GOLGB1, GPSM2, GRIN2B, GSN, GTF2IP4, GYS1, HMG20B, HMGB3, HSD17B4, ID1, ID3, IDH1, IDH2,
IL17RD, INPP4B, IQGAP1, ISYNA1, ITM2C, JAK3, JCAD, KANK2, KDELR3, KIAA0040, KIAA0232, KIF14, KIF20A, KITLG, KLF12, KLHL24, KLHL36, KLK7, KNL1, KREMEN1, KRT19, LANCL1, LPP, LRBA, LTA4H,
MALL, MAML2, MAN1A1, MAPT, MARCKSL1, MAVS, MBNL2, MEF2C, MIB1, MIMS2, MKNK2, MLEC, MSI2, MT-ATP6, MTUS1, MVP, NDRG1, NDRG3, NEBL, NEURL1B, NIPSNAP1, NKD1, NQO1, NUCB1, NUCKS1,
PAPSS2, PBXIP1, PCYOX1, PDCD4, PDE4B, PDLIM5, PDP1, PFKFB4, PFKM, PGK1, PGM2L1, PGPEP1, PLD1, PLEKHB1, PLOD1, PLOD2, PNRC1, PPARA, PPL, PPP3CA, PRAME, PRSS8, PTMA, PTMAP5, RAB11A,
RAB37, RAB3B, RAB5B, RASSF2, RASSF8, RBL2, REEP3, REPS2, RFX5, RIMS3, RNF141, RPS6KA2, RTN3, SAT1, SCD, SCD5, SCNN1A, SCP2, SDHA, SEMA3C, SEPTIN3, SERPINB5, SESN3, SH3BGRL, SKAP2,
SLC25A23, SLC26A2, SLC27A1, SLC2A1, SLC37A4, SLC38A2, SLC44A1, SLC5A3, SMARCA1, SMIM14, SNCG, SNTB1, SNTB2, SORL1, SOX4, SREBF1, STAT6, STMN1, STRA6, SYNE2, SYTL5, TCAF1, TIAM1, TIPE1, TJP3,
TMC6, TMEM63B, TMOD2, TNNT1, TNRC6B, TOP2A, TP53I11, TP53INP1, TRIM2, TRIM32, TTC39B, TUBB, UBB, UHMK1, USP46, VCAN, VPS13D, VPS41, VSNL1, WDR54, WNT16, ZBED6, ZBTB20, ZMYM3, ZNF704

Study: GSE157063
